# CPC019 A375 6H-BRD-K46373671-10.0

Organism: Homo sapiens
Source: Enrichr library LINCS L1000 Chem Pert
Set type: genes differentially expressed after treatment with a drug or compound
Resource: https://clue.io/

Up-regulated or higher (49):
- NPBWR2 (neuropeptides B and W receptor 2)
- EHD4 (EH domain containing 4)
- NPR2 (natriuretic peptide receptor 2)
- IGHM (immunoglobulin heavy constant mu)
- MAPKBP1 (mitogen-activated protein kinase binding protein 1)
- RARB (retinoic acid receptor beta)
- CLCA2 (chloride channel accessory 2)
- KCNMA1 (potassium calcium-activated channel subfamily M alpha 1)
- RAC2 (Rac family small GTPase 2)
- NR2F6 (nuclear receptor subfamily 2 group F member 6)
- ZSCAN5A (zinc finger and SCAN domain containing 5A)
- PMPCA (peptidase, mitochondrial processing subunit alpha)
- CRYGA (crystallin gamma A)
- ANKMY1 (ankyrin repeat and MYND domain containing 1)
- COPZ2 (coat protein complex I subunit zeta 2)
- CENPN (centromere protein N)
- ABCB6 (ATP binding cassette subfamily B member 6 (LAN blood group))
- L1CAM (L1 cell adhesion molecule)
- NRIP3 (nuclear receptor interacting protein 3)
- CARMIL1 (capping protein regulator and myosin 1 linker 1)
- CRYGB (crystallin gamma B)
- DNAH3 (dynein axonemal heavy chain 3)
- GAR1 (GAR1 ribonucleoprotein)
- GLP2R (glucagon like peptide 2 receptor)
- AKAP13 (A-kinase anchoring protein 13)
- ANGEL2 (angel homolog 2)
- EPS8 (EGFR pathway substrate 8, signaling adaptor)
- B4GALT4 (beta-1,4-galactosyltransferase 4)
- ITGB3 (integrin subunit beta 3)
- HLF (HLF transcription factor, PAR bZIP family member)
- SHC1 (SHC adaptor protein 1)
- ST3GAL6 (ST3 beta-galactoside alpha-2,3-sialyltransferase 6)
- BIN3-IT1 (BIN3 intronic transcript 1)
- NPRL3 (NPR3 like, GATOR1 complex subunit)
- DDR2 (discoidin domain receptor tyrosine kinase 2)
- FOXI1 (forkhead box I1)
- PNLIPRP2 (pancreatic lipase related protein 2 (gene/pseudogene))
- SOS2 (SOS Ras/Rho guanine nucleotide exchange factor 2)
- ATP2A3 (ATPase sarcoplasmic/endoplasmic reticulum Ca2+ transporting 3)
- ANXA7 (annexin A7)
- CEP57 (centrosomal protein 57)
- FUBP1 (far upstream element binding protein 1)
- ARHGEF3 (Rho guanine nucleotide exchange factor 3)
- H2BC8 (H2B clustered histone 8)
- PMP22 (peripheral myelin protein 22)
- DDX17 (DEAD-box helicase 17)
- ZSWIM1 (zinc finger SWIM-type containing 1)
- ALMS1 (ALMS1 centrosome and basal body associated protein)
- EXOSC4 (exosome component 4)

Down-regulated or lower (16):
- ADAP1 (ArfGAP with dual PH domains 1)
- AP1M2 (adaptor related protein complex 1 subunit mu 2)
- ASGR2 (asialoglycoprotein receptor 2)
- ASXL2 (ASXL transcriptional regulator 2)
- BTF3P11 (basic transcription factor 3 pseudogene 11)
- CAPZA2 (capping actin protein of muscle Z-line subunit alpha 2)
- DPY19L2P2 (DPY19L2 pseudogene 2)
- FAM120A (family with sequence similarity 120 member A)
- HBB (hemoglobin subunit beta)
- HLA-DMA (major histocompatibility complex, class II, DM alpha)
- IFT81 (intraflagellar transport 81)
- LMF2 (lipase maturation factor 2)
- LPGAT1 (lysophosphatidylglycerol acyltransferase 1)
- QTGAL (queuosine-tRNA galactosyltransferase)
- RRP1B (ribosomal RNA processing 1B)
- TMEM267 (transmembrane protein 267)
